CPC010 HA1E 6H-BRD-K28916077-10.0
Homo sapiens, Enrichr library LINCS L1000 Chem Pert

Set type: genes differentially expressed after treatment with a drug or compound
Resource: https://clue.io/

Up-regulated or higher (44):
- ANKRA2 (ankyrin repeat family A member 2)
- C5 (complement C5)
- MYDGF (myeloid derived growth factor)
- CBLB (Cbl proto-oncogene B)
- PTK2B (protein tyrosine kinase 2 beta)
- UTP14A (UTP14A small subunit processome component)
- NPR2 (natriuretic peptide receptor 2)
- DICER1 (dicer 1, ribonuclease III)
- NOTCH1 (notch receptor 1)
- IL13RA1 (interleukin 13 receptor subunit alpha 1)
- KIF5C (kinesin family member 5C)
- OGFRL1 (opioid growth factor receptor like 1)
- GZMA (granzyme A)
- JPT2 (Jupiter microtubule associated homolog 2)
- ANKRD17 (ankyrin repeat domain 17)
- EPAS1 (endothelial PAS domain protein 1)
- NOX4 (NADPH oxidase 4)
- DR1 (down-regulator of transcription 1)
- CDC45 (cell division cycle 45)
- CDC14A (cell division cycle 14A)
- NOX5 (NADPH oxidase 5)
- UBQLN2 (ubiquilin 2)
- TOR1AIP1 (torsin 1A interacting protein 1)
- BCL10 (BCL10 immune signaling adaptor)
- AGL (amylo-alpha-1,6-glucosidase and 4-alpha-glucanotransferase)
- TMEM97 (transmembrane protein 97)
- CALU (calumenin)
- APMAP (adipocyte plasma membrane associated protein)
- FBXL12 (F-box and leucine rich repeat protein 12)
- GULP1 (GULP PTB domain containing engulfment adaptor 1)
- ARID5B (AT-rich interaction domain 5B)
- NRCAM (neuronal cell adhesion molecule)
- NMT1 (N-myristoyltransferase 1)
- BCL2 (BCL2 apoptosis regulator)
- SYK (spleen associated tyrosine kinase)
- DSG2 (desmoglein 2)
- MDN1 (midasin AAA ATPase 1)
- BAP1 (BRCA1 associated deubiquitinase 1)
- CPNE6 (copine 6)
- ARID3B (AT-rich interaction domain 3B)
- GPR137 (G protein-coupled receptor 137)
- HYOU1 (hypoxia up-regulated 1)
- BCKDK (branched chain keto acid dehydrogenase kinase)
- EPHA3 (EPH receptor A3)

Down-regulated or lower (45):
APOC4, ELK4, ACOT7, IGF2R, IRF1, TXNL4B, ASS1, AOAH, HGF, CDC25B, ARSL, CAD, IREB2, B4GALT1, FRZB, ATP6V0C, DSP, BHMT2, USP6NL, CD3G, MAPKAPK2, CYP1A2, PLEKHH3, ALDOC, APOBEC3A,
TGM1, CDK1, DDX3X, BAD, FOXG1, ITGA2B, FTSJ1, DELEC1, ATP6V1D, FLJ20712, DKFZP434A062, CALM1, IGF1R, COL4A3, GRB10, CPNE6, FGA, DTX2, RECK, NUS1P3
